BA-53-FM66_0.01uM
Homo sapiens, Harmonizome dataset NIBR DRUG-seq U2OS MoA Box Gene Expression Profiles

Dose=0.01uM, N-({(3s,4s)-4-[(Benzylsulfonyl)amino]pyrrolidin-3-Yl}methyl)-4-Methoxy-3-(3-Methoxypropoxy)-N-(Propan-2-Yl)benzamide, REN inhibitor targeting REN (Novartis, 59272004)

Link: https://pubchem.ncbi.nlm.nih.gov/compound/59272004
Set type: drug perturbation
Association: gene-drug perturbation associations by differential expression of gene following drug perturbation
Measurement: gene expression by RNA-seq

Increased expression (4):
- PPDPF (pancreatic progenitor cell differentiation and proliferation factor)
- DPM3 (dolichyl-phosphate mannosyltransferase subunit 3, regulatory)
- NDUFA3 (NADH:ubiquinone oxidoreductase subunit A3)
- TRIM15 (tripartite motif containing 15)

Decreased expression (8):
GMFB, TM9SF3, GGNBP2, UMPS, APPL1, SEL1L, ATP9A, CHST10
